PSG9
Homo sapiens, Harmonizome dataset LINCS L1000 CMAP CRISPR Knockout Consensus Signatures

pregnancy specific beta-1-glycoprotein 9. The protein encoded by this gene is a member of the pregnancy-specific glycoprotein (PSG) family. This protein family and the closely related carcinoembryonic antigen cell adhesion molecule (CEACAM) gene family are both members of the immunoglobulin superfamily, and are organized as a large gene cluster. This protein is thought to inhibit platelet-fibrinogen interactions. Several studies suggest that reduced serum concentrations of PSGs are associated with fetal growth restrictions, while up-regulation of this gene has been observed in colorectal cancers. Several pseudogenes of this gene are found on chromosome 19. Alternative splicing results in multiple transcript variants that encode multiple protein isoforms. [provided by RefSeq, Sep 2014] (NCBI Entrez Gene Database, 5678)

Link: https://ncbi.nlm.nih.gov/gene/5678
Set type: gene perturbation
Association: gene-gene associations by differential expression of gene A following perturbation of gene B
Measurement: gene expression by L1000 assay

Increased expression (250):
HS2ST1 MAP7 DLK1 PROM1 RPS4Y1 WDR7 TIMM22 SNCA EIF1AY CXCL8 PUF60 S100A8 KDM5D GNAI1 PITX3 GAS1 DDX3Y SRPX MFAP3L KRT23 DNAJC12 TUBB2B BBOX1 CHAC1 NEBL
NRIP3 TYRP1 SERPINE2 ARID4A GABRP BEX3 TUBB2A SERPINB5 CEMIP FABP7 KRT5 ZIC1 PRKD3 KRT14 SCGB2A1 HEY1 FCGBP HBD GPM6B KRT1 PPBP TUBA1A RGCC MLF1 IFI6
NDRG2 LCP1 DDX11 CHKB TNFAIP3 NCALD NEFM PXDN LORICRIN MT1HL1 SCRG1 KRT2 SIRT3 PCSK1 GAL PEG10 CCN2 MT1X HOPX DIPK1A HTRA1 PMP2 CYTL1 MEN1 RGS4
PDE4B APOD MT3 TRPS1 TIMP4 CX3CR1 KRT10 CHI3L2 POPDC3 OXTR LAPTM5 TMEM158 DOK5 NPR3 MT1H PGAP4 HDAC9 SPRED2 SPINK2 RGS1 KLF6 CTSD RCAN1 RUBCNL CD37
VSNL1 PADI2 SOSTDC1 SPRY4 AGT SOX10 MT1F THBS2 MARCKS XYLT1 PTPRZ1 PAPSS2 CAST FMO4 BAALC COL3A1 CDH2 MBOAT2 PRG2 TGFBR3 GFAP GJA1 ADCY2 HLA-B LTF
PPP2R2B GNAS RABL3 ALOX5AP TAGLN3 SEMA5A OXA1L FAR2 SH3BGR SERPINF1 GAPDH TRIM29 FST UGT2B28 ADAT1 HS3ST2 DIRAS3 KDSR FGFR1 GPM6A PECR PLIN3 AKIRIN1 CD36 PRUNE2
CD44 SGCE IL20RA ATP1B2 LEFTY1 CLDN10 SLITRK5 ARG1 WFDC1 PLPPR4 AK5 ABLIM1 CRABP2 SOX9 RFTN1 ACADM DDX21 TOX DKK1 DCUN1D4 SLC2A3 SORBS3 CYP51A1 RELB MEF2C
TCF7 STAC RAI14 SMYD3 ECM1 XPO7 OGFOD1 DCT RPP40 RELN S100A7 NCAN HPGDS HACD1 DUSP2 DAXX FLT3 SLC66A2 ARHGEF9 KIF3B PRKCQ CXCR4 MEIS1 UBE2L6 DENND2B
PID1 BASP1 PDLIM2 CLDN8 PABPC4 FJX1 SLC15A2 CBS MAOB CHI3L1 NXPE4 ANOS1 PEX7 CRABP1 BBOF1 ACSBG1 BPIFA1 IFITM3 LRRC8D IFNAR1 DZANK1 KPNA6 ASCL1 SLC39A14 LYRM4
PCYOX1L SLC17A5 NSG1 SATB2 SV2A DPYSL3 LGI1 EVI5 MYL1 MT2A ANXA6 BPHL SGK1 GRAMD1C FCMR AGPAT1 RND3 RGS16 AQP3 SPAG16 PSD3 TUBB4B CDSN FOS NOX1

Decreased expression (249):
FIS1, TGM2, CD40, AGR2, JCHAIN, ADIRF, XIC, PAK1, CASP10, CXCL11, GZMA, TSPAN8, CXCL9, PALLD, ENPP2, REG1A, CEACAM6, SMC1A, CAV1, MAGEA3, GPRC5A, SPINT2, FGL2, AKAP8, GPX3,
GPNMB, S100P, RBM47, KRT18, PRDX2, REG3A, APOBEC3G, AFF1, AMDHD2, AKR1B10, KDM6A, TFF1, PTGIS, TSPAN13, KRT19, GAB2, PLCB1, SSX1, COL14A1, CXCL10, RGS5, CFD, RPS6KA5, MAGEA12, BST2,
FABP6, JPT2, TPD52, RRS1, ACP5, SLC7A7, LGALS2, GALNT3, SERPINA1, MYO5C, MECOM, DAPK1, LPCAT1, NELL2, CAV2, MAFB, ID1, MDK, AIM2, H1-2, C1QA, OSR2, SOCS1, SFRP1, NELL1,
CNOT4, PLN, ATP5MF, SPINK1, FKBP11, ALDH1A1, SULT1C2, NFE2L3, VWF, HOXC6, EPCAM, SLAMF7, CDK5RAP3, GALNT7, CLEC10A, PCSK5, PBK, CXCL13, PTP4A3, ACP3, RNASE1, HK2, SERINC5, TMEM70, FXYD3,
SLC16A5, OLFM4, VAMP5, SMAD6, LUC7L3, ITPR3, MS4A6A, CD46, CCR2, ERAP2, PFKL, FBLN1, PRKCB, MGP, GZMB, ARNT2, TPTE, DUSP5, MDFIC, ST3GAL5, FCGR2A, CHN1, PLA1A, ARGLU1, CRISPLD2,
MFAP4, BIRC3, CNPY2, GNA11, CES1, AKAP12, LPAR6, PLAAT4, HSPG2, SIDT2, MYRF, PELO, GATA2, CKS2, MUC6, TKTL1, CCL8, CDK18, ARPP19, PGC, TCF12, TBX3, GCH1, TBC1D9, FAM3C,
HSPB8, FBXL5, F13A1, PGF, LOXL1, H2AC8, ANXA4, CST3, HSPA6, RAMP1, CTSH, IGF2BP3, MYLK, MAGEA4, PRR15L, GIMAP4, POU2AF1, PNISR, TOX3, MYH11, IFI16, MAGEA1, IDO1, ADAM10, TENT5C,
CHRDL1, RACGAP1, MNDA, TNFSF10, EIF4G1, TNFAIP2, KLK2, CLEC2B, C1QB, TMEM176B, ZBTB18, CD38, KRT13, FUT8, TPSAB1, PFDN4, DHRS2, MET, DPYD, RNF6, NTS, IMPDH1, USP7, GCNT1, GIMAP6,
COL15A1, ITIH5, RASA4, LY96, GRK5, DMBT1, STX3, SMARCC2, TBL1X, SMAD7, FLT1, ODC1, IGHMBP2, BAG2, ENTPD1, PIR, AKR1C3, SPANXD, CD86, RAB2A, FADD, SYT1, IFI30, TFF3, CCDC88C,
TJP2, XCL1, ADNP, FGF13, CUX1, ALDH3A1, SEMA6A, CD1D, SLIT2, PDE10A, HP, TAX1BP3, KRT7, FZD5, SOX17, RIN2, NPTN, PLAAT3, MYLIP, MSANTD2, CCNB1, RESF1, HIC2, RAB38
